# CPC019 PC3 24H-BRD-K00007652-10.0

Organism: Homo sapiens
Source: Enrichr library LINCS L1000 Chem Pert
Set type: genes differentially expressed after treatment with a drug or compound
Resource: https://clue.io/

Up-regulated or higher (26):
- CYP51A1 (cytochrome P450 family 51 subfamily A member 1)
- CEP57 (centrosomal protein 57)
- BEST2 (bestrophin 2)
- CDK10 (cyclin dependent kinase 10)
- PIK3R3 (phosphoinositide-3-kinase regulatory subunit 3)
- UTP25 (UTP25 small subunit processome component)
- ECEL1 (endothelin converting enzyme like 1)
- CLDN7 (claudin 7)
- BCR (BCR activator of RhoGEF and GTPase)
- LDB3 (LIM domain binding 3)
- MAP2K2 (mitogen-activated protein kinase kinase 2)
- CLCNKB (chloride voltage-gated channel Kb)
- CAPN9 (calpain 9)
- FRMD8 (FERM domain containing 8)
- NOS3 (nitric oxide synthase 3)
- FAM149B1 (family with sequence similarity 149 member B1)
- ULK2 (unc-51 like autophagy activating kinase 2)
- MEIS3P1 (Meis homeobox 3 pseudogene 1)
- TSPOAP1 (TSPO associated protein 1)
- ERBB3 (erb-b2 receptor tyrosine kinase 3)
- NBR1 (NBR1 autophagy cargo receptor)
- MTMR7 (myotubularin related protein 7)
- CEP85 (centrosomal protein 85)
- ATP6V0A1 (ATPase H+ transporting V0 subunit a1)
- CCR1 (C-C motif chemokine receptor 1)
- FGA (fibrinogen alpha chain)

Down-regulated or lower (32):
- ACTB (actin beta)
- ANXA2P2 (annexin A2 pseudogene 2)
- ATP8B4 (ATPase phospholipid transporting 8B4 (putative))
- BCL6 (BCL6 transcription repressor)
- BLK (BLK proto-oncogene, Src family tyrosine kinase)
- BNC2 (basonuclin zinc finger protein 2)
- BZW1 (basic leucine zipper and W2 domains 1)
- CASP3 (caspase 3)
- CCT8 (chaperonin containing TCP1 subunit 8)
- CD55 (CD55 molecule (Cromer blood group))
- CES3 (carboxylesterase 3)
- CHN2 (chimerin 2)
- CLEC2B (C-type lectin domain family 2 member B)
- CNOT4 (CCR4-NOT transcription complex subunit 4)
- COLGALT2 (collagen beta(1-O)galactosyltransferase 2)
- DDR2 (discoidin domain receptor tyrosine kinase 2)
- DDX4 (DEAD-box helicase 4)
- DPF2 (double PHD fingers 2)
- DUSP3 (dual specificity phosphatase 3)
- GAPDH (glyceraldehyde-3-phosphate dehydrogenase)
- ITCH (itchy E3 ubiquitin protein ligase)
- KCNH2 (potassium voltage-gated channel subfamily H member 2)
- LAGE3 (L antigen family member 3)
- LDAH (lipid droplet associated hydrolase)
- LPCAT4 (lysophosphatidylcholine acyltransferase 4)
- LSR (lipolysis stimulated lipoprotein receptor)
- MAPKAPK2 (MAPK activated protein kinase 2)
- PTPRC (protein tyrosine phosphatase receptor type C)
- RBM15B (RNA binding motif protein 15B)
- SYPL1 (synaptophysin like 1)
- TM9SF3 (transmembrane 9 superfamily member 3)
- TOPBP1 (DNA topoisomerase II binding protein 1)
